Organism: Homo sapiens
Source: Enrichr library LINCS L1000 Chem Pert Consensus Sigs
Set type: genes differentially expressed after treatment with a drug or compound
Resource: https://maayanlab.cloud/sigcom-lincs/#/Download

Up-regulated or higher (247):
NUDT21, CD1B, ADI1, ID1, CDC50A, E2F2, ANP32A, HMGB2, HS3ST1, SHCBP1, QDPR, HLA-B, DHRS11, NAXD, SF1, CD1E, DOK5, BRIP1, RPS5, GLDC, NMB, RRM1, RHOBTB3, GDI2, TENT5A,
ASNSD1, FOLR1, SLC19A1, CSE1L, TOP2A, CADM1, MAL, DUOX2, KDM5D, DEK, MRTFB, BPHL, PLPPR1, HMGN2, AOC1, AHCYL2, DPY19L1, COQ8A, HSP90AA1, PTGES3, GNAS, PCCB, TSPAN7, TPX2, GPM6B,
TFDP1, HEY1, ODC1, CYP4A11, EPHA4, GRIA2, SNRNP25, RAB5C, FEZ1, ACLY, B3GALNT1, GFAP, AR, KIF2C, ZC3HAV1, SMARCA2, HAS2, RPS26, DIO1, RPL35, PPP1R9A, AQP1, DHFR, CBFB, CNNM3,
DCBLD2, EIF1AY, LMO4, DONSON, HAT1, HIP1, XRCC5, MCM10, NFATC3, ATXN1, FRY, MAP2K6, ADGRA3, ARMCX2, SMC2, HMGB1, IL33R, CCNA2, SERPINA1, SLC1A1, MYBL1, BTBD1, ELAVL1, IGFBP5, NPTX1,
MARCKSL1, BMP2, CCND1, CCNF, S100B, SLC25A13, FBXL12, ID4, TAF9B, PSIP1, ESR1, NCAPG2, ARL6IP1, TIMELESS, RPS6KA5, AK2, FAM107A, HJURP, KCNJ15, SUMO3, ASCL1, CRELD2, NDUFB2, TMEM47, TJP2,
RFC2, GPR88, ZBTB38, CDC6, APOM, FRZB, TBX2, CDK2, LRP1B, GLG1, POLR2C, SFPQ, ARHGEF6, FLRT3, SOX17, CRYBG3, FAM149A, RPN2, MYCL, CIT, BRCA1, PODXL, ALDH6A1, CNBP, RPL29,
RNASEH2A, SLC6A1, CNPY3, DEPDC1, ATP5MG, TGFBR3, CDK12, DIAPH1, CLPX, UNC13B, BHMT, SPATS2L, NEO1, GPM6A, LSM5, MED1, NKX2-1, ERBB4, DIRAS3, NOLC1, UBR7, SFTPA2, PCYOX1, CDC25A, MCM5,
HNRNPM, EEF1B2, PKIA, SCGB1A1, MECOM, CHL1, GINS2, LSM3, BLM, ATAD2, CTNND2, ALDH8A1, PCSK1, PLEKHB1, MACF1, GLYAT, EDNRB, KCNJ16, RRS1, SORD, NUDT1, UBE2C, FCGBP, TRHDE, APOC2,
POLD2, ALDH18A1, CEP55, HLA-DRB1, ZWILCH, GINS3, ING3, CHEK1, TKTL1, RCN2, ASF1B, GTF2I, HSP90AB1, SERPINA6, MAMLD1, SLC27A2, CYP4B1, GSTA1, COL21A1, RIOX2, DDX3Y, NUP205, LAPTM4B, SFTPC, ECI2,
UBL5, ERAP2, LPL, SET, LY75, GALC, IDE, BCLAF1, CA4, SKAP1, POLA1, HELLS, EFNB2, AQP3, TFF3, ALDOA, DLC1, SKP1, HEY2, SFTPB, TMEM14B, BTD

Down-regulated or lower (247):
ACADVL, ACSL1, ACTG2, ADA, ADGRE5, ADGRG2, AGR2, AHNAK2, ALDH1A1, ALOX15B, AMIGO2, ANXA3, ANXA4, AOX1, APOD, AREG, ARG2, ARNT2, ASNS, ASS1, AZGP1, BIK, BIRC3, BLNK, BLVRB,
BMP4, C1QA, C1QB, C1R, CCL8, CCN5, CCNG2, CD52, CD9, CDA, CDKN1A, CEACAM5, CEMIP, CFB, CFD, CHI3L1, CHIC2, CHP1, CHST15, CLCA2, CLEC7A, CLGN, CNN1, COCH, CPT1A,
CRABP1, CRABP2, CRISP3, CRYBG1, CST1, CSTA, CXCL12, CXCL2, CXCL9, CYP1B1, DCN, DES, DGKA, DHRS7, DIPK1A, DLK1, DNAJA3, DNM1L, DRAM1, DSE, ECH1, ECM1, EEF1A2, EHD2, EIF5A,
ETHE1, FABP4, FBLN1, FBLN2, FHL1, FILIP1L, FOXO4, FSD1, FXYD3, FXYD5, FZD2, GABRE, GAL, GAS1, GBP2, GDF15, GM2A, GREM1, GSDME, GZMK, HMG20B, HMGCS1, HOPX, HSPB1, HSPB8,
IFITM1, IFITM2, IGFBP6, IGLL1, IL15, IL1R1, IL32, INHBB, INPP4B, IPO13, ITGA5, ITGAM, KIAA0930, KRT14, KRT15, KRT17, KRT18, KRT23, KRT8, KRT81, LGALS1, LMOD1, LPAR1, LPIN1, LY6E,
MAPKBP1, MB, MFAP5, MGAT2, MGLL, MID1, MMD, MME, MMP7, MN1, MTCL1, MYBPC1, MYH11, NEFH, NEFM, NKG7, NMU, NNMT, NPAS2, NPTX2, NR2F1, NUPR1, OSBPL10, PDGFRL, PDLIM7,
PERP, PIM1, PIP, PLA2G2A, PLAC8, PLK2, PLPP2, PLXND1, POU2AF1, PPL, PRKAR2B, PROM1, PRSS3, PRSS8, PTGIS, PTPRC, PXDN, RAB13, RAB29, RAB8A, RABAC1, RAP1GAP2, RIMS3, RND3, RRAS,
RTN2, S100A11, S100A14, S100A4, S100A8, S100A9, S100P, SCD, SCPEP1, SDC1, SERPINB5, SERPING1, SEZ6L2, SFN, SGCE, SLC12A2, SLC38A1, SLC7A1, SLPI, SMCO4, SNAI2, SNCA, SOD2, SORBS3, SPINT1,
SPOCK1, SPON2, SRD5A1, STK26, STK39, SUPV3L1, SYNM, SYT1, TARP, TBC1D8, TENT4A, TES, TGFB1I1, TGFBI, THBS2, TIMM17B, TIMM9, TIMP1, TLE1, TLE2, TLE4, TM4SF1, TMEM135, TMEM158, TNFAIP2,
TNNT1, TPM2, TRAF5, TRIB3, TRIM16, TRIM22, TRIM29, TSC22D3, TSPAN15, TSPAN4, TSPAN8, TSPO, TTC9, TUBB6, VAMP1, VCAM1, WASHC4, WDR13, WDTC1, XCL1, YBX3, ZNF706

Set: JQ-1-R
